Organism: Homo sapiens
Source: Harmonizome dataset NIBR DRUG-seq U2OS MoA Box Gene Expression Profiles
Set type: drug perturbation
Association: gene-drug perturbation associations by differential expression of gene following drug perturbation
Measurement: gene expression by RNA-seq

Increased expression (1):
- RPS28 (ribosomal protein S28)

Decreased expression (2):
CASC3, PCNP

Gene set: BA-94-PX65_10uM
Dose=10uM, Olanzapine, Dopamine D2 Antagonists;5-HT2A Inverse Agonist;ADRA1B gene inhibitor targeting ADRA1B, CHRM5, DRD2, HTR2A (Novartis, 135398745)
Link: https://pubchem.ncbi.nlm.nih.gov/compound/135398745
